# CRCGN013_HEPG2_24H:B14

Organism: Homo sapiens
Source: Harmonizome dataset Carcinogenome Chemical Perturbation Carcinogenicity Signatures
Set type: small molecule perturbation
Association: gene-small molecule perturbation associations by differential expression of gene following small molecule perturbation
Measurement: gene expression by L1000 assay

p-nitrosodiphenylamine 20.1 um perturbation at 24 h in HEPG2 (Carcinogenome)

Increased expression (88):
CDPF1 LRP10 LCN2 PPARG AMDHD2 MLLT11 INPP1 VPS28 TIMP2 GSTZ1 CHN1 TUBB6 MVP GPER1 CDC45 ABHD4 CNPY3 SMAD3 ADRB2 FOSL1 SKIC2 HLA-DRA CLPX TOMM34 SLC35F2
P4HTM UBQLN2 NUDT9 EGR1 GBA1 POLD4 FPGS PRKCQ HERC6 SQSTM1 IL4R KCNK1 GALE SSBP2 TBC1D31 MAP7D1 ALAS1 TERF2IP XPNPEP1 SQOR GLRX IKZF1 DYRK3 EPAS1 CHMP6
TMEM109 ATP6V1E1 GRB10 RPS6KA1 ANO10 GPC1 KHDC4 IER3 GNPDA1 MTERF3 MYLK IGF2R RALB PHKA1 RRAGA PSMD14 DNAJB2 EPHA2 LAMA5 CTNNAL1 EZH2 WASF3 BDH1 CHAC1 SOCS2
BLVRA C2CD2 MED15 GRN PIGT DSG2 LIF ELAC2 COQ10B KIFBP FABP4 DFFA CIDEC

Decreased expression (82):
- ISOC1 (isochorismatase domain containing 1)
- PYCR1 (pyrroline-5-carboxylate reductase 1)
- ETFB (electron transfer flavoprotein subunit beta)
- ZW10 (zw10 kinetochore protein)
- C5 (complement C5)
- ALDH7A1 (aldehyde dehydrogenase 7 family member A1)
- NT5DC2 (5'-nucleotidase domain containing 2)
- PPP2R3C (protein phosphatase 2 regulatory subunit B''gamma)
- CDC20 (cell division cycle 20)
- STMN1 (stathmin 1)
- ADI1 (acireductone dioxygenase 1)
- CDKN1B (cyclin dependent kinase inhibitor 1B)
- FGFR4 (fibroblast growth factor receptor 4)
- CETN3 (centrin 3)
- CCNB1 (cyclin B1)
- B4GAT1 (beta-1,4-glucuronyltransferase 1)
- HMGCR (3-hydroxy-3-methylglutaryl-CoA reductase)
- LBR (lamin B receptor)
- BNIP3L (BCL2 interacting protein 3 like)
- USP1 (ubiquitin specific peptidase 1)
- BNIP3 (BCL2 interacting protein 3)
- PHGDH (phosphoglycerate dehydrogenase)
- ZNF586 (zinc finger protein 586)
- PECR (peroxisomal trans-2-enoyl-CoA reductase)
- MYC (MYC proto-oncogene, bHLH transcription factor)
- UBE2C (ubiquitin conjugating enzyme E2 C)
- SOAT2 (sterol O-acyltransferase 2)
- MRPS2 (mitochondrial ribosomal protein S2)
- AURKB (aurora kinase B)
- IARS2 (isoleucyl-tRNA synthetase 2, mitochondrial)
- CCNB2 (cyclin B2)
- EIF4EBP1 (eukaryotic translation initiation factor 4E binding protein 1)
- CCNA2 (cyclin A2)
- AZGP1 (alpha-2-glycoprotein 1, zinc-binding)
- PHLPP1 (PH domain and leucine rich repeat protein phosphatase 1)
- EGF (epidermal growth factor)
- HERPUD1 (homocysteine inducible ER protein with ubiquitin like domain 1)
- HMGCS1 (3-hydroxy-3-methylglutaryl-CoA synthase 1)
- OXA1L (OXA1L mitochondrial inner membrane insertase)
- PGM1 (phosphoglucomutase 1)
- LTA4H (leukotriene A4 hydrolase)
- IMPACT (impact RWD domain protein)
- MTHFD2 (methylenetetrahydrofolate dehydrogenase (NADP+ dependent) 2, methenyltetrahydrofolate cyclohydrolase)
- PLK1 (polo like kinase 1)
- ENOPH1 (enolase-phosphatase 1)
- PPP2R5E (protein phosphatase 2 regulatory subunit B'epsilon)
- EIF5 (eukaryotic translation initiation factor 5)
- PLG (plasminogen)
- PYGL (glycogen phosphorylase L)
- GATM (glycine amidinotransferase)
- ANO3 (anoctamin 3)
- DDIT4 (DNA damage inducible transcript 4)
- GTF2A2 (general transcription factor IIA subunit 2)
- CCP110 (centriolar coiled-coil protein 110)
- NFIL3 (nuclear factor, interleukin 3 regulated)
- BHMT (betaine--homocysteine S-methyltransferase)
- FDFT1 (farnesyl-diphosphate farnesyltransferase 1)
- POLR1G (RNA polymerase I subunit G)
- HOXA10-HOXA9 (HOXA10-HOXA9 readthrough)
- MALT1 (MALT1 paracaspase)
- PRPF39 (pre-mRNA processing factor 39)
- TOMM70 (translocase of outer mitochondrial membrane 70)
- ALDOC (aldolase, fructose-bisphosphate C)
- LMNB1 (lamin B1)
- EHHADH (enoyl-CoA hydratase and 3-hydroxyacyl CoA dehydrogenase)
- PIGN (phosphatidylinositol glycan anchor biosynthesis class N)
- USP6NL (USP6 N-terminal like)
- DDX3Y (DEAD-box helicase 3 Y-linked)
- VAT1 (vesicle amine transport 1)
- PLS1 (plastin 1)
- TLR4 (toll like receptor 4)
- HPR (haptoglobin-related protein)
- UBE2S (ubiquitin conjugating enzyme E2 S)
- ADH6 (alcohol dehydrogenase 6 (class V))
- ACSM2A (acyl-CoA synthetase medium chain family member 2A)
- ZNF587 (zinc finger protein 587)
- DUSP6 (dual specificity phosphatase 6)
- RFC2 (replication factor C subunit 2)
- ACADSB (acyl-CoA dehydrogenase short/branched chain)
- USP48 (ubiquitin specific peptidase 48)
- IFT81 (intraflagellar transport 81)
- KNG1 (kininogen 1)
